Gene set: mesalazine-124
Species: Homo sapiens
Database: Harmonizome dataset CMAP Signatures of Differentially Expressed Genes for Small Molecules
Set type: small molecule perturbation
Association: gene-small molecule associations by differential expression of gene following small molecule perturbation
Measurement: gene expression by microarray

Increased expression (99):
- ASIC4 (acid sensing ion channel subunit family member 4)
- PTBP3 (polypyrimidine tract binding protein 3)
- ATP6V0E1 (ATPase H+ transporting V0 subunit e1)
- LY6G6C (lymphocyte antigen 6 family member G6C)
- DECR2 (2,4-dienoyl-CoA reductase 2)
- GSK3A (glycogen synthase kinase 3 alpha)
- EFCAB14 (EF-hand calcium binding domain 14)
- DRD2 (dopamine receptor D2)
- RHO (rhodopsin)
- BAIAP3 (BAI1 associated protein 3)
- RPL38 (ribosomal protein L38)
- CCDC40 (coiled-coil domain 40 molecular ruler complex subunit)
- EIF5A (eukaryotic translation initiation factor 5A)
- MCAM (melanoma cell adhesion molecule)
- TBXT (T-box transcription factor T)
- HLA-G (major histocompatibility complex, class I, G)
- PRELP (proline and arginine rich end leucine rich repeat protein)
- PRB1 (proline rich protein BstNI subfamily 1)
- CRTC1 (CREB regulated transcription coactivator 1)
- MT1HL1 (metallothionein 1H like 1)
- EFNB3 (ephrin B3)
- ZNHIT2 (zinc finger HIT-type containing 2)
- FLT3 (fms related receptor tyrosine kinase 3)
- NR4A1 (nuclear receptor subfamily 4 group A member 1)
- CLCN7 (Cl-/H+ antiporter 7)
- BRF1 (BRF1 general transcription factor IIIB subunit)
- PIP4K2B (phosphatidylinositol-5-phosphate 4-kinase type 2 beta)
- NUP214 (nucleoporin 214)
- MYL10 (myosin light chain 10)
- RMND5B (required for meiotic nuclear division 5 homolog B)
- OGFR (opioid growth factor receptor)
- IKZF1 (IKAROS family zinc finger 1)
- PDCD6 (programmed cell death 6)
- CTTN (cortactin)
- DGCR2 (DiGeorge syndrome critical region gene 2)
- SLC41A3 (solute carrier family 41 member 3)
- ALDOB (aldolase, fructose-bisphosphate B)
- QTRT1 (queuine tRNA-ribosyltransferase catalytic subunit 1)
- BBC3 (BCL2 binding component 3)
- RPLP2 (ribosomal protein lateral stalk subunit P2)
- CLTA (clathrin light chain A)
- TMT1A (thiol methyltransferase 1A)
- TPMT (thiopurine S-methyltransferase)
- RNASE1 (ribonuclease A family member 1, pancreatic)
- L3MBTL1 (L3MBTL histone methyl-lysine binding protein 1)
- TREX1 (three prime repair exonuclease 1)
- ALPK1 (alpha kinase 1)
- GRWD1 (glutamate rich WD repeat containing 1)
- COX5B (cytochrome c oxidase subunit 5B)
- TMPRSS11D (transmembrane serine protease 11D)
- CCDC71 (coiled-coil domain containing 71)
- SZRD1 (SUZ RNA binding domain containing 1)
- RPS11 (ribosomal protein S11)
- ARVCF (ARVCF delta catenin family member)
- NIPAL2 (NIPA like domain containing 2)
- PLCXD1 (phosphatidylinositol specific phospholipase C X domain containing 1)
- RPL27A (ribosomal protein L27a)
- MT3 (metallothionein 3)
- H2BC10 (H2B clustered histone 10)
- RPL14 (ribosomal protein L14)
- RBFOX2 (RNA binding fox-1 homolog 2)
- SOX4 (SRY-box transcription factor 4)
- IGFBP5 (insulin like growth factor binding protein 5)
- CEP250 (centrosomal protein 250)
- SRP72 (signal recognition particle 72)
- METTL25B (methyltransferase like 25B)
- CYP2A6 (cytochrome P450 family 2 subfamily A member 6)
- SQSTM1 (sequestosome 1)
- CTNS (cystinosin, lysosomal cystine transporter)
- SMO (smoothened, frizzled class receptor)
- ENTPD1 (ectonucleoside triphosphate diphosphohydrolase 1)
- TRIM38 (tripartite motif containing 38)
- LUZP1 (leucine zipper protein 1)
- SIGLEC15 (sialic acid binding Ig like lectin 15)
- HDLBP (high density lipoprotein binding protein)
- MYO9B (myosin IXB)
- CAV3 (caveolin 3)
- ZNF609 (zinc finger protein 609)
- EPS8L1 (EPS8 signaling adaptor L1)
- PLSCR3 (phospholipid scramblase 3)
- C1QL1 (complement C1q like 1)
- EEF1D (eukaryotic translation elongation factor 1 delta)
- ARPC4 (actin related protein 2/3 complex subunit 4)
- MPPE1 (metallophosphoesterase 1)
- RBMX2 (RNA binding motif protein X-linked 2)
- MRPL41 (mitochondrial ribosomal protein L41)
- DNAJC4 (DnaJ heat shock protein family (Hsp40) member C4)
- MAP4 (microtubule associated protein 4)
- CNGB3 (cyclic nucleotide gated channel subunit beta 3)
- EGR3 (early growth response 3)
- SEZ6L (seizure related 6 homolog like)
- H2AC18 (H2A clustered histone 18)
- PIGZ (phosphatidylinositol glycan anchor biosynthesis class Z (Gwada blood group))
- DMPK (DM1 protein kinase)
- AIMP2 (aminoacyl tRNA synthetase complex interacting multifunctional protein 2)
- TNFRSF25 (TNF receptor superfamily member 25)
- SOCS3 (suppressor of cytokine signaling 3)
- TOE1 (target of EGR1, exonuclease)
- GABRR2 (gamma-aminobutyric acid type A receptor subunit rho2)

Decreased expression (100):
- NSD1 (nuclear receptor binding SET domain protein 1)
- SPDL1 (spindle apparatus coiled-coil protein 1)
- BLMH (bleomycin hydrolase)
- SH2D4A (SH2 domain containing 4A)
- HTATSF1 (HIV-1 Tat specific factor 1)
- CD320 (CD320 molecule)
- CAPN7 (calpain 7)
- IL15RA (interleukin 15 receptor subunit alpha)
- CDK5RAP1 (CDK5RAP1 mitochondrial tRNA methylthiotransferase)
- ID3 (inhibitor of DNA binding 3)
- GABBR1 (gamma-aminobutyric acid type B receptor subunit 1)
- BAP1 (BRCA1 associated deubiquitinase 1)
- SHPK (sedoheptulokinase)
- CBR1 (carbonyl reductase 1)
- ITGA3 (integrin subunit alpha 3)
- RMND1 (required for meiotic nuclear division 1 homolog)
- PERP (p53 apoptosis effector related to PMP22)
- CGRRF1 (cell growth regulator with ring finger domain 1)
- SLC9A1 (solute carrier family 9 member A1)
- ERBIN (erbb2 interacting protein)
- CTDP1 (CTD phosphatase 1)
- CD48 (CD48 molecule)
- ATG14 (autophagy related 14)
- VPS52 (VPS52 subunit of GARP complex)
- PIK3C2A (phosphatidylinositol-4-phosphate 3-kinase catalytic subunit type 2 alpha)
- RMDN1 (regulator of microtubule dynamics 1)
- HPS5 (HPS5 biogenesis of lysosomal organelles complex 2 subunit 2)
- FTO (FTO alpha-ketoglutarate dependent dioxygenase)
- GDF3 (growth differentiation factor 3)
- CHAF1B (chromatin assembly factor 1 subunit B)
- PLK1 (polo like kinase 1)
- BRD7 (bromodomain containing 7)
- CAB39 (calcium binding protein 39)
- URB2 (URB2 ribosome biogenesis homolog)
- MOAP1 (modulator of apoptosis 1)
- ARHGEF5 (Rho guanine nucleotide exchange factor 5)
- KAT7 (lysine acetyltransferase 7)
- TMEM123 (transmembrane protein 123)
- OIP5 (Opa interacting protein 5)
- CKAP2 (cytoskeleton associated protein 2)
- TET3 (tet methylcytosine dioxygenase 3)
- BIRC2 (baculoviral IAP repeat containing 2)
- TBPL1 (TATA-box binding protein like 1)
- ADSS2 (adenylosuccinate synthase 2)
- HOXB2 (homeobox B2)
- H1-0 (H1.0 linker histone)
- SIL1 (SIL1 nucleotide exchange factor)
- SNX6 (sorting nexin 6)
- SNX17 (sorting nexin 17)
- C8orf33 (chromosome 8 open reading frame 33)
- SUCLA2 (succinate-CoA ligase ADP-forming subunit beta)
- HDAC7 (histone deacetylase 7)
- VPS35L (VPS35 endosomal protein sorting factor like)
- YIPF5 (Yip1 domain family member 5)
- NDRG4 (NDRG family member 4)
- UBE2V2 (ubiquitin conjugating enzyme E2 V2)
- RANBP6 (RAN binding protein 6)
- ZNF430 (zinc finger protein 430)
- CHD1 (chromodomain helicase DNA binding protein 1)
- HAT1 (histone acetyltransferase 1)
- FIRRM (FIGNL1 interacting regulator of recombination and mitosis)
- PRCP (prolylcarboxypeptidase)
- COL4A5 (collagen type IV alpha 5 chain)
- HELLS (helicase, lymphoid specific)
- DNAJC1 (DnaJ heat shock protein family (Hsp40) member C1)
- MAPK3 (mitogen-activated protein kinase 3)
- AACS (acetoacetyl-CoA synthetase)
- GOLM1 (golgi membrane protein 1)
- CUTC (cutC copper transporter)
- SLC6A13 (solute carrier family 6 member 13)
- POLR2F (RNA polymerase II, I and III subunit F)
- KIF11 (kinesin family member 11)
- GRAMD4 (GRAM domain containing 4)
- TGFB3 (transforming growth factor beta 3)
- RANBP17 (RAN binding protein 17)
- TOP2B (DNA topoisomerase II beta)
- ZNF217 (zinc finger protein 217)
- NAA50 (N-alpha-acetyltransferase 50, NatE catalytic subunit)
- CLK4 (CDC like kinase 4)
- MPHOSPH10 (M-phase phosphoprotein 10)
- CYTH2 (cytohesin 2)
- PPOX (protoporphyrinogen oxidase)
- PLXNB3 (plexin B3)
- AUH (AU RNA binding methylglutaconyl-CoA hydratase)
- DPYSL2 (dihydropyrimidinase like 2)
- LMNB1 (lamin B1)
- DLGAP5 (DLG associated protein 5)
- SLC19A2 (solute carrier family 19 member 2)
- SMU1 (SMU1 DNA replication regulator and spliceosomal factor)
- TSC22D1 (TSC22 domain family member 1)
- FOXC1 (forkhead box C1)
- SUSD6 (sushi domain containing 6)
- ARHGAP10 (Rho GTPase activating protein 10)
- SLCO2A1 (solute carrier organic anion transporter family member 2A1)
- HPF1 (histone PARylation factor 1)
- GOLPH3 (golgi phosphoprotein 3)
- P2RY2 (purinergic receptor P2Y2)
- USP39 (ubiquitin specific peptidase 39)
- TTI1 (TELO2 interacting protein 1)
- PRPH (peripherin)
